Excitatory Late-Phase Long-Term Potentiation GSE79790 1
Mus musculus, Enrichr library RNAseq Automatic GEO Signatures Mouse

Study: GSE79790
Set type: genes differentially expressed between conditions of a GEO RNA-seq study

Up-regulated or higher (250):
Alg10, Sprn, Fbxl8, Emc8, Mdfi, Grhl1, Zfp623, Hgh1, Cstf1, Erlin1, Fbxl9, Lipt2, Gm10297, Nutf2, Abl2, Il6ra, Smg1, Nkpd1, Med4, Csnk2a2, Htr1d, Zfp85, Prmt6, Spmip4, Mamstr,
Sstr3, Tada2b, GM17555, 2310022A10Rik, Kif20b, Slc23a1, Zfp280b, Gm2673, Tram1l1, Prmt8, Zfp189, 2310057M21Rik, Tenm1, Tspyl3, Asf1b, Dolk, Rhebl1, A730049H05Rik, Gm5857, Sephs2, Adora2a, Zfp28, Maip1, Gm10548, B130006D01Rik,
2510039O18Rik, Gm17137, Slurp1, Fdxacb1, Tmem86a, Zfp870, Cfap45, Mdfic, Birc5, Nhlrc3, Ror1, Zfp518b, Zzef1, Kifc5b, Ctu1, Akr1cl, Ift70a1, Zfp786, Ryr3, Chchd2l2, Smpd4, Efna3, Pgrmc2, Akap13, Gm16523,
Mkrn2os, Alkbh4, Gm17709, Zfp1, Lipo2, Zcchc3, Ms4a4b, Usp48, Pard6b, Tmem140, Zbtb14, Trp53rkb, Glrx2, Adam21, Nmd3, Dse, Kcnb1, Cplane1, Zfp35, Fhod1, Lamb3, Zfp664, Gm9742, Socs5, Glce,
Ccdc166, Glis1, Zfp146, Cda, Dmbx1, Slc30a1, Zfp11, B3gnt3, Otud3, Itga5, Dis3, Nifk, Acer1, Fam149b, Pfkfb4, Timm29, Apol7b, Il4i1, Zfp747, Klf10, Six4, Zfp61, Ccdc88c, Il27ra, Entr1,
Saxo2, Traip, Dock9, Cntf, Mamdc4, Yeats4, Cenps, Nol12, Ccnj, Hal, Tnni3k, Zfp850, Hyls1, Zfp1007, Polr1f, Tmem45b, Zfp768, BC048546, AC139131.1, Gm10988, Kcng1, Zfp646, Mylip, Slc25a51, Chst14,
Guca1b, Abraxas2, Spg21, Gm7785, Nim1k, Zfp763, Adam1a, Zfp639, Ccdc71, Sephs1, Rbak, Siah1a, Knop1, Bkgd, Ptk6, Zik1, 1110002E22Rik, Gm8206, Zbtb43, Zfp764l1, Artn, Unc79, Rfc5, Mmp19, Trank1,
Map10, Asprv1, Cd160, Llph-ps2, Duxf5, Hspb2, Zfp551, Zbed4, Tfdp1, Ankrd49, Gm10330, Pdik1l, Gabrq, Zfp12, Zbtb49, Gm17455, Nup37, D430019H16Rik, Fsd2, Ube3c, Rev1, Ccl9, Itpripl2, Cyb561d1, Atosa,
Kctd6, Zfp830, Pop7, Gm17084, Ppcs, Tmem236, Mgat4a, Spring1, Usp1, Itgb7, Nalf1, Gm21811, Dapk1, Mgat3, Plpp1, Hivep2, Sall4, Sp1, Gm21092, Mier3, Pus3, Oaz3, Amer1, Smn1, B3galt4,
F2rl1, Gm9821, Chst15, Map4k3, Hscb, Trim52, Sacs, Perm1, Asb5, 4930518I15Rik, Ccdc73, Acbd3, Zmat4, Umodl1, Exosc1, Rimkla, Traf1, Aldh8a1, Prrg2, Adra2c, Slc35g1, Slc2a4rg-ps, Taf5l, Tigd5, Cdca4

Down-regulated or lower (250):
H2-D1, Pwwp4a, Phf8, S1pr1, Ubc, Actn1, Nefm, Dnajb4, Cltc, Sptbn2, Siah2, Jun, Tsc22d1, Osm, Ppp1r3g, Cd1d1, Otud1, Gm8818, Zfp184, Arrdc3, BC030500, Spty2d1, Nr4a1, BC049715, Gja4,
Eva1a, Rasl11b, Klra2, Pcdh8, Mafk, Ier5, Tgif1, Cd14, Nat9, Col10a1, Ddit4, Kcne4, Klf2, Rassf1, Gpr19, Nr4a3, Col11a2, Jund, Maff, Gpatch2, Sox2, Fosb, Tpm3-rs7, Sox21, H3c11,
Sptb, Amotl2, Trib1, Hr, Gbp7, Zbtb11, Vgf, Spry4, Ppp1r9a, Plk2, Zfp568, Klf6, Ccnl1, Sertad3, Cep85l, Ank2, Dbn1, Zfp281, Thbs1, Tob1, Duxbl1, Peg3, Spry2, Limch1, Sptbn1,
Als2cl, Mycn, Atf3, Dusp5, Col11a1, Gadd45b, Anxa11, Snx18, Arl4d, Plk3, Dll1, Csrnp1, Gm13889, Scg2, H4c1, Fam187a, Lpar6, Dipk2a, Rgs2, Ppp1r15b, Rapgef3, F8a, Nfkbiz, Dmd, Lin7b,
Rlig1, Nlrc5, Mex3b, Fos, Tssk1, Mylpf, Fbxo33, Gm16044, Ier2, Pex5, Ing2, Pou3f3, Zdhhc6, Itga7, Rnf138rt1, Rasd1, Srf, Kctd12, Senp8, Bod1l, Rgcc, Slc25a13, Smad7, Gdf15, Ppp1r15a,
Cdc42ep2, Rasl11a, Btg2, Sik1, Rtl5, Errfi1, Scgn, Bhlhe40, Sptan1, Ccrl2, Cimip2a, Nfil3, Dusp1, Fastkd1, Atrx, Nfkbid, Pard6a, Arc, Gpr65, Ptgs2, Sgk1, Irs2, H3c1, Zfp595, Marveld2,
Gem, Fosl2, Pnrc1, Lemd3, Gm10382, Ttc41, Ikbip, Rbm46, Odc1, Pparg, Rgs3, Macf1, Frat2, Ghsr, Dnajb1, Gadd45g, Tmem74, Hmgcr, Ankrd26, Ankrd13a, Ccn1, Gmppb, Col5a1, Plec, Adrb2,
Slc25a25, C2cd4b, Foxs1, Dusp6, Pvr, Taf7, Btg1, Dusp10, Actg1, Klf4, Phf20, Eef1akmt1, Pxdc1, Kcnj2, Gpr3, Dusp4, Abi3bp, Acat3, Noct, Mad1l1, Areg, Arid5a, Rgs4, Bmf, Ppfibp2,
Rtl1, Cfap43, Tiparp, Cdr1, Tpbg, Egr2, Sowahc, Sap30, Dpm1, Lmbr1l, Pramel12, Mocs3, Egr4, Nrarp, Sms-ps, 4931440P22Rik, Nptx2, Gm21168, Adamts1, Slc16a1, Adamts20, Zfp638, Tubb4b, Prdm1, Npas4,
Lysmd1, Slc2a3, Zfp622, Dusp2, Ranbp2, Arl5b, Egr1, Pbxip1, Gm14740, Fem1b, Irf2bp2, Slc26a6, Col7a1, Snx20, Hilpda, Cyp1b1, Pim3, Lonrf3, Nefl, Spry1, Ciart, Ovca2, Pou3f2, Junb, Cebpb
